Organism: Homo sapiens
Source: BioGRID ORCS
Library: TKO (Toronto Knockout) v1 (CRISPRn, knockout, Cas9)
Format: Pool, positive and negative selection
Genes scored: 17237
Analysis: MaGeCK
Hit criterion: Score.2 (FDR) < 0.25 OR Score.4 (FDR) < 0.25
Study: Sharon D (2019), PMID 31666400

Hits (13):
- CHP1 (calcineurin like EF-hand protein 1): MAGeCK neg score 2.27e-16
- MIGA2 (mitoguardin 2): MAGeCK neg score 1.94e-10
- PFKP (phosphofructokinase, platelet): MAGeCK neg score 4.04e-08
- AMBRA1 (autophagy and beclin 1 regulator 1): MAGeCK neg score 9.92e-07
- MYH8 (myosin heavy chain 8): MAGeCK neg score 2.71e-06
- OR13H1 (olfactory receptor family 13 subfamily H member 1): MAGeCK neg score 3.18e-06
- HK2 (hexokinase 2): MAGeCK neg score 7.55e-06
- GSAP (gamma-secretase activating protein): MAGeCK neg score 7.89e-06
- RGS7 (regulator of G protein signaling 7): MAGeCK neg score 1.38e-05
- GANAB (glucosidase II alpha subunit): MAGeCK neg score 2.34e-05
- FAM107A (family with sequence similarity 107 member A): MAGeCK neg score 0.826
- ZNF133 (zinc finger protein 133): MAGeCK neg score 0.997
- BAX (BCL2 associated X, apoptosis regulator): MAGeCK neg score 1

Screen: Increased/decreased drug resistance in MOLM-13, Venetoclax 400.0 nM
The authors developed a venetoclax resistance cell line (MOLM13-R1) and then transduced with TKOv1 to look for genes whose loss resulted in re-sensitization (genes with a negative score FDR<0.25) or increased resistance (genes with a positive score FDR<0.25)
Cells: MOLM-13 (Acute Myeloid Leukemia Cell Line)
Setup: Drug Exposure, 29 Days, Venetoclax 400.0 nM
Phenotype: response to chemicals
